# BRD-K67090983_-666_MCF7_6.0_h_10.0_um

Organism: Homo sapiens
Source: Harmonizome dataset LINCS L1000 CMAP Signatures of Differentially Expressed Genes for Small Molecules
Set type: small molecule perturbation
Association: gene-small molecule associations by differential expression of gene following small molecule perturbation
Measurement: gene expression by L1000 assay

Increased expression (67):
- 1060P11.3
- ALOX5 (arachidonate 5-lipoxygenase)
- ARHGEF2 (Rho/Rac guanine nucleotide exchange factor 2)
- CA12 (carbonic anhydrase 12)
- CCL20 (C-C motif chemokine ligand 20)
- CDKN1A (cyclin dependent kinase inhibitor 1A)
- CFB (complement factor B)
- CFD (complement factor D)
- CRABP1 (cellular retinoic acid binding protein 1)
- CRABP2 (cellular retinoic acid binding protein 2)
- CX3CR1 (C-X3-C motif chemokine receptor 1)
- CXCL14 (C-X-C motif chemokine ligand 14)
- CXCL8 (C-X-C motif chemokine ligand 8)
- DDIT4 (DNA damage inducible transcript 4)
- DEFB1 (defensin beta 1)
- DUSP1 (dual specificity phosphatase 1)
- DYRK3 (dual specificity tyrosine phosphorylation regulated kinase 3)
- EIF5A (eukaryotic translation initiation factor 5A)
- EMP3 (epithelial membrane protein 3 (MAM blood group))
- F13A1 (coagulation factor XIII A chain)
- FADS1 (fatty acid desaturase 1)
- FAM13A (family with sequence similarity 13 member A)
- GDF15 (growth differentiation factor 15)
- GNB1 (G protein subunit beta 1)
- HMOX1 (heme oxygenase 1)
- HOXB2 (homeobox B2)
- IER3 (immediate early response 3)
- IFI27 (interferon alpha inducible protein 27)
- IGF2BP2 (insulin like growth factor 2 mRNA binding protein 2)
- ITGAM (integrin subunit alpha M)
- ITM2C (integral membrane protein 2C)
- LPL (lipoprotein lipase)
- MAOB (monoamine oxidase B)
- MAP4K4 (mitogen-activated protein kinase kinase kinase kinase 4)
- MDK (midkine)
- MINDY1 (MINDY lysine 48 deubiquitinase 1)
- MLF1 (myeloid leukemia factor 1)
- MLLT11 (MLLT11 transcription factor 7 cofactor)
- NELL2 (neural EGFL like 2)
- NQO1 (NAD(P)H quinone dehydrogenase 1)
- PDZK1IP1 (PDZK1 interacting protein 1)
- PECR (peroxisomal trans-2-enoyl-CoA reductase)
- PLAC8 (placenta associated 8)
- PLBD1 (phospholipase B domain containing 1)
- PRKAR2B (protein kinase cAMP-dependent type II regulatory subunit beta)
- PRKCB (protein kinase C beta)
- PTN (pleiotrophin)
- PTX3 (pentraxin 3)
- RAB4A (RAB4A, member RAS oncogene family)
- RFX5 (regulatory factor X5)
- RIPOR2 (RHO family interacting cell polarization regulator 2)
- ROBO1 (roundabout guidance receptor 1)
- S100A9 (S100 calcium binding protein A9)
- SELENBP1 (selenium binding protein 1)
- SELL (selectin L)
- SERPINA1 (serpin family A member 1)
- SERPINA3 (serpin family A member 3)
- SNX13 (sorting nexin 13)
- TAC1 (tachykinin precursor 1)
- TFPI (tissue factor pathway inhibitor)
- TMEM176A (transmembrane protein 176A)
- TMEM45A (transmembrane protein 45A)
- TNFAIP2 (TNF alpha induced protein 2)
- TPSAB1 (tryptase alpha/beta 1)
- TPSB2 (tryptase beta 2)
- UCP2 (uncoupling protein 2)
- WFDC2 (WAP four-disulfide core domain 2)

Decreased expression (46):
- RPS4Y1 (ribosomal protein S4 Y-linked 1)
- GALNT3 (polypeptide N-acetylgalactosaminyltransferase 3)
- MAP7 (microtubule associated protein 7)
- AGR2 (anterior gradient 2, protein disulphide isomerase family member)
- DDX3Y (DEAD-box helicase 3 Y-linked)
- CADM1 (cell adhesion molecule 1)
- CLU (clusterin)
- RRS1 (regulator of ribosome synthesis 1)
- JAG1 (jagged canonical Notch ligand 1)
- SPINK2 (serine peptidase inhibitor Kazal type 2)
- RFTN1 (raftlin, lipid raft linker 1)
- PHACTR2 (phosphatase and actin regulator 2)
- GPNMB (glycoprotein nmb)
- ENPP2 (ectonucleotide pyrophosphatase/phosphodiesterase 2)
- TLE4 (TLE family member 4, transcriptional corepressor)
- PCDH9 (protocadherin 9)
- CBLB (Cbl proto-oncogene B)
- ARID4B (AT-rich interaction domain 4B)
- SATB1 (SATB homeobox 1)
- TACC1 (transforming acidic coiled-coil containing protein 1)
- CXCL13 (C-X-C motif chemokine ligand 13)
- MMP9 (matrix metallopeptidase 9)
- MTUS1 (microtubule associated scaffold protein 1)
- MICAL2 (microtubule associated monooxygenase, calponin and LIM domain containing 2)
- HEG1 (heart development protein with EGF like domains 1)
- BASP1 (brain abundant membrane attached signal protein 1)
- KDM5D (lysine demethylase 5D)
- IPO13 (importin 13)
- EFHD1 (EF-hand domain family member D1)
- ITGA8 (integrin subunit alpha 8)
- ELL2 (elongation factor for RNA polymerase II 2)
- CXCL9 (C-X-C motif chemokine ligand 9)
- CCND2 (cyclin D2)
- ADAMDEC1 (ADAM like decysin 1)
- MMP12 (matrix metallopeptidase 12)
- PLA2G7 (phospholipase A2 group VII)
- CCNE2 (cyclin E2)
- PLXNC1 (plexin C1)
- EIF1AY (eukaryotic translation initiation factor 1A Y-linked)
- TKTL1 (transketolase like 1)
- G3BP1 (G3BP stress granule assembly factor 1)
- PTGER4 (prostaglandin E receptor 4)
- TIMP3 (TIMP metallopeptidase inhibitor 3)
- CALB1 (calbindin 1)
- HPGD (15-hydroxyprostaglandin dehydrogenase)
- PAWR (pro-apoptotic WT1 regulator)
